Organism: Homo sapiens
Source: BioGRID ORCS
Library: Avana (CRISPRn, knockout, Cas9)
Format: Pool, negative selection
Genes scored: 17670
Analysis: CERES
Hit criterion: Score.2 (FDR) < 0.05
Study: Meyers RM (2017), PMID 29083409

Hits (1549):
CHAF1B, PSMD14, RAN, SF3A1, KIF11, PSMA3, PSMA6, POLR2L, ATP6V1B2, PCNA, SMU1, SNRPF, PSMA1, PLK1, CDC45, PSMD7, WEE1, XAB2, CHEK1, SNRPD1, KPNB1, MMS22L, PAFAH1B1, SNRNP200, ANKLE2,
COPB1, PRELID1, SS18L2, DONSON, UBR4, NEDD1, EIF2S1, PSMB3, TBC1D3C, HNRNPK, POLR2A, PHF5A, VCP, RNGTT, CCT3, DYNLRB1, RRM1, CDC27, YRDC, SNRPD2, SARS1, HSPA5, PSMA5, ETF1, RRM2,
GINS2, UBL5, PSMB6, SF3B5, SNRPA1, CWC22, PSMB4, PPWD1, SNRPB, POLR2I, ATP6V0C, CCT4, HAUS1, DHX8, CDC123, ZNF830, SPC24, SRSF2, PSMC3, DUT, SF3B3, YJU2, SF1, GSPT1, CAPZB,
POLR2E, SFPQ, LRR1, RPL4, RPL12, NUS1, PSMA4, GINS1, POLR2C, RPL37, PFDN2, TXNL4A, VPS25, ATP1A1, INTS9, SRSF3, CIAO3, RPL9, INTS11, CHERP, NFS1, RUVBL1, PSMA2, CRNKL1, RPS13,
SF3B1, POLD3, RPL18, PRPF8, CENPN, PUF60, ORC6, BRF2, RBM25, TCP1, CHMP6, LSM2, CNOT3, RPL11, RNPC3, CENPW, CKAP5, LUC7L3, U2AF2, PPP2CA, PSMD3, CDC20, XPO1, KCMF1, RPA1,
RPS29, MTBP, POLE2, PSMA7, CTCF, ALG11, COPB2, FAU, RPS9, DYNC1H1, CDK1, PRPF19, RPS20, TARS1, DDX49, BUD31, ZMAT2, CDC6, ANAPC2, DDB1, PSMD11, EIF5, RPL10A, POLR2D, SF3A2,
SSU72, DNAJC17, TBCB, PRIM1, NCAPG, TPX2, GPN1, HSPA9, EIF3A, MAK16, WDR43, SMC2, PDRG1, PDCD2, DTL, NSF, PMPCA, CENPK, ARCN1, RPS11, RPL27, ANAPC11, SF3B4, EEF2, KARS1,
DNM2, WDR82, MCM5, EIF2B3, PSMB5, SNU13, NUP93, UFD1, GTF2B, HINFP, CSNK2B, TUBGCP2, SRSF7, PRPF38A, SUPT6H, GINS4, POLR2J, SPC25, POLE, H3C15, CDAN1, XRCC6, NIP7, DYNC1I2, PRPF31,
CDC16, RBM22, CCT2, TUBG1, CDC7, PSMD6, SF3A3, PSMD4, EIF4A3, RPL23, TIMELESS, DHDDS, WBP11, PSMB2, RPS19, CDC23, GPN3, POLR2B, RPAIN, RPS16, NUP85, DTYMK, POLR3A, TUT1, TUBB,
COPS5, MCM4, RPAP1, RACK1, GEMIN5, LTO1, COPS6, PAXBP1, TICRR, EIF2B2, FARSB, DHX37, SNRPE, CDT1, EIF3D, TRMT112, RPS6, KANSL3, RPS28, SNW1, NAA50, YARS2, ERH, AARS1, NAPA,
RPS17, NUF2, CFAP298, UTP15, MED30, RBM8A, PCBP2, NUP43, U2AF1, EIF1AD, RPL37A, PPP1R15B, TSG101, CHAF1A, RPL7A, PPP1R12A, BORA, RBM39, TONSL, MAD2L2, TBC1D3H, HAUS5, YPEL5, SNRNP35, RPS24,
HNRNPC, GINS3, NUDT21, BUD23, IK, SCAP, SUPT5H, COPA, CCNA2, DARS1, MED11, UPF1, RPL17, SMG1, NACA, CDC37, RPL14, TUBGCP3, DHX15, RFC3, PSMB1, RAD51, IPO13, RSL24D1, RPS3,
CLNS1A, FOXD4, DDX10, HSPE1, AQR, SNRPG, ESPL1, PPP2R1A, SLU7, BANF1, INTS6, POLR1C, GRPEL1, WDR1, CNIH4, SF3B2, TRAIP, ISY1, MTREX, SENP6, ATP6V0B, MIS18A, SRSF11, SNAPC1, PPP1R10,
RACGAP1, CDK7, NARS1, H2BC11, GOSR2, RUVBL2, SNRPC, AURKB, PRPF38B, CDC5L, ZBTB11, ANAPC4, ARIH1, EFTUD2, RPL36, INTS5, SPOUT1, ATP6V1A, DDX56, RBBP6, COPS8, CACTIN, YARS1, BRD4, DBR1,
PSMC1, ESS2, UTP4, MED8, WNK1, HARS1, CARS1, PRPF6, POLR3F, MCM7, COPZ1, KIF23, SDE2, TUBGCP6, SMN2, EIF3I, POLR1A, NOP58, RFC2, NELFA, HMGCS1, CHMP2A, PIK3C3, SRP54, RPL31,
CDK9, POLR3H, CCND1, ECD, TRAPPC8, RANGAP1, NUP205, AURKA, INTS3, POLR3K, AKIRIN2, IARS1, SBNO1, SRSF1, ZPR1, PLA2G10, NELFB, PCF11, NCAPD3, KMT2D, UBE2I, SNAPC2, RPLP2, EIF3CL, RAD21,
ZNHIT2, DDX41, NDC80, TAF6, SAP30BP, PPP1R11, TOMM22, PSMD13, RBBP8, BIRC6, ST20-MTHFS, CEP43, NUP133, MCM2, URI1, RPS8, INTS1, TUBGCP4, RPL35, SYMPK, LSM7, RNPS1, NCAPH2, NDUFAB1, DDX47,
MAT2A, GPN2, WDHD1, CSE1L, RPL18A, PSMC6, PPP1R8, RPS14, MARS1, RPL19, NEDD8, POLR2K, RPS25, RPL3, USP5, NCBP1, FBL, PELO, CTDP1, GTF3A, STX5, RPL7, GBF1, RBMXL1, RPA2,
SMARCB1, RPLP0, POLR2G, BUB1B, SNRNP25, ELOB, PAM16, NOB1, DNAJC9, RPL27A, TBCC, SBDS, SLC7A6OS, USP36, CHD4, PSMD1, POLA2, ACTL6A, TRAPPC3, TUBGCP5, RPS3A, PAF1, PFDN6, ANAPC1, CHORDC1,
QARS1, PSMD2, SEC13, RPL24, POLR2F, ISCU, MED26, CCT8, EIF2B4, MFAP1, TARS2, ERBB2, RPS15A, FBXO5, NUP98, COPG1, KRABD5, EIF3G, NXF1, CHCHD1, DCTN6, USP8, RPS12, RGPD6, CHMP7,
BANP, EXOSC8, MDN1, RPS15, BCLAF1, CRCP, BUB3, RCC1, PMPCB, ROMO1, POLR3D, TMED7, SOD1, CEP131, MYC, DDX42, SAP18, SMG6, MED4, PSMC5, SMC4, CPSF1, MED17, CPSF4, WDR74,
ELP3, ADAR, PSMD8, PPP4C, UQCRFS1, PPP1R2, GTF2E1, NUP160, TAF1C, PPIL2, WDR75, GRB2, SNAPC5, SNIP1, ATP6V1F, REV3L, YJU2B, ESF1, MTOR, NRDE2, TAF7, YKT6, TNPO3, RPS27A, LTV1,
SON, LONP1, ISCA2, UBC, RSL1D1, METTL16, SEC61A1, AHCTF1, COPS4, NSA2, PRC1, PRPF40A, CLTC, GAPDH, DCTN5, RPL23A, RPA3, ECT2, TOP3A, POLR3B, ATP2A2, NFYC, CDCA8, STX4, ZNF559,
KAT8, NUTF2, RRP12, EARS2, MCM3, PPP1R7, RPL32, MCM6, NPAT, SNRNP70, MRPS21, GTF2E2, TARDBP, PHB2, TSR1, SLC39A7, SRP14, NUDC, SART1, SAE1, CCDC174, LYRM4, TXN, EIF3B, PTPN23,
MRPL21, CENATAC, CLP1, MZT1, UTP20, ARL2, KIN, RPL13, CCT6A, NUP62, BIRC5, PRPF4, NPLOC4, PCBP1, SEH1L, POTEG, PMF1, SNAPC4, HAUS6, SGF29, PABPN1, RPL15, RPS27, PI4KA, WDR5,
CDC40, RABGGTA, SRRM1, UBTF, LSM8, VPS41, JAZF1, WDR26, DDX11, GTF2A2, RPL5, RPE, RRN3, TIPIN, RPL8, PRMT1, BARD1, CIAPIN1, PGD, UBE2H, NVL, NOP16, TRAPPC4, NAA15, DNAJA3,
VPS18, SLC39A10, NOP56, FMC1-LUC7L2, RPTOR, TRAPPC5, ORC1, BAMBI, TTC27, DDX6, ATP6V1E1, ZNF207, NIFK, TTK, ELP1, NRF1, SNRPB2, TIMM44, TSPYL5, LSM4, BRIX1, ACTR2, BYSL, TRPM7, NCBP2,
HMGN2, TTI1, EEF1A1, DDX55, EIF4A1, UXS1, CWC27, RAE1, TOMM40, WARS1, SCFD1, PLRG1, UBA2, ZNF492, ARGLU1, THAP1, INCENP, UQCRH, NOP2, ELL, FCF1, HAUS3, OSGEP, GNL2, NDUFS5,
CDC42, WDR70, POLR3E, EXOSC6, RPS5, HAUS8, GGTLC2, CASC3, NDUFA6, VARS1, SMARCE1, RPL7L1, UQCRC2, TANGO6, GPS1, AIRIM, RPAP2, PWP2, MRPL33, ELP6, CRLS1, ETFB, ATR, NCAPG2, PDAP1,
RIOK2, URB1, RPS18, DDX54, CENPH, ACTB, DHX16, NUP107, POLD1, TTF2, VIRMA, DPAGT1, ZMAT5, TBC1D3B, EIF2S2, MED6, EIF3M, PRPF3, COX7C, TBCA, PSMB7, RBM14, FNTB, HDAC3, INTS4,
COPS3, SEC16A, SF3B6, SMG5, KATNB1, SNRPD3, MED18, USP37, VPS13D, ILF2, KRI1, TTI2, RARS2, RPS2, DDX20, EXOSC2, SRP72, SUGP1, RPS23, POLR2H, UBE2N, LSM3, MRPL10, TAF5, KLC2,
EIF6, MARS2, RMP64, YTHDC1, BRCA1, STX18, XRN1, MED22, EXOSC4, ILF3, EPN3, SUPT16H, NUP88, EIF1, DCTN2, MIS18BP1, DPH3, NUP35, PSMD12, ACTR1A, SYF2, NMD3, PSMC2, SMC3, BRF1,
EIF3H, SNUPN, ASF1B, UPF2, KAT5, FGF10, EMC7, SASS6, FAM86B1, CCNH, ZNF687, COPS2, GTF2A1, TTC1, ATP6V1G1, NUBP1, FAM32A, PIK3CA, GUK1, MCL1, VPS28, TPT1, SRBD1, RBM17, IMP4,
PPP2R3C, EBNA1BP2, TRAPPC1, NSMCE3, CSTF3, UBAP1, GATA3, PSMC4, RBM19, AQP7, SART3, EWSR1, WTAP, NOP14, LCE1C, HEATR1, CPSF6, FIP1L1, RPL36AL, TNNT2, SEC61G, TMED2, UBE2M, PSMG2, MRPL57,
RBBP5, SMNDC1, GJA3, ALG2, LETM1, ADSL, ACTR8, WDR24, ITGAV, SNRNP27, SIN3A, PHB1, PSMG1, HMGCR, DDX19A, GLE1, POGZ, SDHB, NRBP1, NUDT4, TIMM13, LSM6, IFT70A, CPSF2, IFITM3,
USPL1, OTOP1, NOTCH2NLA, RBAK-RBAKDN, OR7A10, EIF3F, RPL38, WDR77, PAK1IP1, CAP1, NUP214, H2AC20, DDX18, ZSCAN20, EIF4B, LRRC37A3, SRFBP1, UBA6, COQ4, DAD1, HAMP, PYROXD1, SDHD, NDUFS1, RPP21,
FEN1, PDE4DIP, RPLP1, H2BC4, PSMG4, PDE12, GTPBP4, IPPK, HYOU1, STRN, EEF1B2, RANBP2, CRIPTO, EIF4G2, ZNF217, NBPF3, PES1, PPIL4, PLK4, TRRAP, OR4F4, ZNG1B, YBX1, SMC5, VPS51,
ATF4, KANSL1, CCT5, ABCE1, PYM1, NSMCE1, VHL, CDC42SE1, SPDL1, SUPV3L1, TUBA1B, TICAM2, OR1J1, CWF19L2, H2BC6, EEF2KMT, PPARGC1B, ZC3H8, HJURP, TBL3, AGAP6, COPE, PSME1, NDUFS8, WDR12,
FAM25G, NUP153, HNRNPU, ATP6V1H, BDP1, CCDC86, XRCC3, RPL17-C18orf32, ATP5MF, DSN1, KTI12, GTF2F2, EIF2B1, CYCS, SLC2A1, NUP155, DHFR, TFRC, PELP1, PET117, ANAPC5, NFYB, LARS1, ELP5, IMP3,
SYS1, SFSWAP, ELAC2, H3C13, PPAN, SRP19, ALDOA, SCNM1, NOL8, PABPC1, POU5F1B, NOL10, TLN1, HECTD1, VPS37A, GOLGA6A, MRPS34, SACM1L, DCTN3, KRR1, ALG14, NOC3L, MRPL43, OR7A17, GARS1,
RPL26, DLG1, RFC1, PTCD3, MRPS12, AARS2, NUCB1, SSRP1, TRNT1, EIF3E, RBX1, HAUS4, OIP5, PRELID3B, RCOR1, MRPL34, RAD51D, TPR, NAA20, DHX33, NMT1, TRIAP1, OR4S1, SKP1, TERF2,
RNF14, TAF10, TBP, ATP5F1B, MAU2, EP400, MASTL, KRT18, TPP2, MRPS23, AFG2B, CENPT, CDK2, RPSA, ITGB5, PRORP, CPSF3, HSPD1, KRTAP5-7, NCAPH, WDR55, CEP85, MED21, ABCG1, MBTPS1,
BMS1, ATRIP, PHAX, UTP3, SRRM2, RUMY2, EIF2B5, MCMBP, MRPL35, DMAP1, PKMYT1, CNOT1, EXOSC3, SKA3, AHCY, IPO9, COX5A, THOC3, MRPL27, ZNF763, INTS7, GEMIN7, OR5K2, CDC26, HGS,
NBEAL1, AFG3L2, NPIPA1, PCYT1A, GTF2H1, UTP23, ANKRD20A2P, RPAP3, MCRS1, ANAPC15, MRPL14, SMUG1, ZBTB17, MAEA, HNRNPH1, U2SURP, ZC3H18, ZFP69B, TIMM10, MTPAP, PNN, DHPS, CDK11A, CCNK, KANSL2,
WDR3, DPY19L2, SUGT1, TINF2, SLBP, EXOSC5, RNF4, SRP68, CDK4, SRCAP, DCTN1, EP300, SPCS3, CMTR1, SEC63, TGFB1I1, STIL, POLR3C, RNF20, MED9, MCM3AP, SYT1, OSTC, FAM133B, MYO1H,
NCAPD2, HYPK, ZNF407, CIAO2B, PPY, CUL3, TM7SF2, FERMT2, CDCA5, RPL6, ZFP90, EPRS1, ARMC5, RFC5, DDX23, ATP5F1E, RHOQ, CIAO1, H2BC13, UQCRQ, TAF8, IFITM2, RPS7, RBBP4, PDCD6,
CYC1, MAGOH, NUCLEOLIN, PPP1CA, SGO1, LINC03124, RCC1L, LSG1, RRS1, TBC1D3F, RNMT, RBM28, MRPS9, SPCS2, SDC1, PDCD11, RICTOR, DNAJC8, PPP6C, NAT10, HNRNPL, MAD2L1, GAK, NDUFB9, LRPPRC,
SDHC, PHF12, IPO7, NUMBL, INS, TGS1, THOC5, E4F1, UBE2L3, VPS33A, NDUFA8, XRN2, SRRT, NAA25, CNOT2, GLRX5, PPIE, CNN2, MINDY1, POLR1F, GAB1, NDUFB4, CEBPE, NOL9, RIOK1,
TOPBP1, GMPS, HARS2, SEPHS2, SARNP, INTS14, VMP1, SNF8, TOMM20, MRPL45, LTB4R2, RSRC2, SEMA5B, FDPS, GABPA, TSFM, NDUFB8, GRK2, MRPS27, INTS8, MRPL12, OR2T3, PPIH, ZDHHC17, PPP4R2,
AVEN, NDC1, SRSF10, MRPL4, KCNA10, RPN1, NDUFA2, POLRMT, PFDN1, RAD9A, ZNF506, RRP15, ELMOD3, NLE1, MRPL39, SFTPB, SLC4A5, HBS1L, PNPT1, ZNF253, HNRNPM, ACIN1, DPPA5, ACTR1B, BTBD9,
MRPL50, CHMP3, SRPRA, URM1, MLST8, BRAT1, BOP1, INTS12, PDCD7, KNL1, CHCHD4, TRAPPC11, NDUFB10, CMPK1, WBP1, MRPL16, PREB, CAND1, RAD51C, CLK2, NOP10, KCNC3, CCNB1, UBXN4, SLC9B1,
FARSA, TMEM167A, TMEM170B, MRPL18, FIMP1, SYVN1, AASDHPPT, H2BC14, UBQLN4, CEP68, TUBB8, PPM1E, SNRNP48, COX5B, THOC7, HIRA, RABGGTB, EXOSC7, TWF1, C19orf25, LTBP3, NDUFA11, GRWD1, PGS1, CDC73,
RNF40, PDGFRA, MED28, TERF1, ASB4, CYP4F2, H2BC18, MRPL32, FOXL2, MRPL55, CHMP4B, DDX27, RTF1, COG3, CEP192, TMEM258, CTR9, ZNF676, ARRB1, NDUFB3, CHTF8, PRMT5, YEATS4, TUSC3, REEP1,
TELO2, KIF18A, MEPCE, TAMM41, PPP1CB, ZNF335, CENPC, GOLGA8K, MRPS22, MKNK1, OR6F1, OR1D2, ADRM1, OLFML3, RPP40, ZNF317, ZNF254, TUBB4A, IPO11, SENP2, CSTF1, DNAAF10, MYADM, NOL6, MFN2,
POLR1B, RPS19BP1, SNAPC3, SETD1A, CUL1, ACTR10, CLCC1, COX17, CLSPN, LEMD2, TUBA1C, DIS3, MRPL54, WDR7, TBCE, CHGA, COASY, ZNF133, DDX24, LRRC1, CXXC1, TIMM23, PSMG3, PFDN5, 729574,
NELFE, TMED8, RANBP1, MRPL38, KRT10, GSTT2B, CTNNBL1, HJV, TXNL4B, PC, CFDP1, SNAP23, SLC7A8, MRPL41, C9orf78, HS6ST1, FBLIM1, SARS2, SLC35B1, TADA2B, MOG, SMC6, HSPE1-MOB4, ELOA3BP, CYP4F11,
ADNP, RFX5, GRHL2, AAAS, NSMCE4A, TCERG1, RBM48, WBP1L, NDUFB6, PRRC2A, RPP30, RAD17, EIF5A, DCLRE1B, METAP2, NOP53, KHSRP, AP2S1, WDR18, ANGEL1, ZNHIT3, PPRC1, MED1, HAX1, ABHD17A,
PPAT, ZNF816-ZNF321P, TYMS, MYO18A, ZNF14, FAF2, CHMP5, MRPS11, MPHOSPH10, NFATC2IP, SKIC8, LRRC15, ZNG1C, DDOST, MINDY2, ZNF574, ZNF382, H3-3A, NSMCE2, BRPF1, NDUFC2, DDA1, GNL3, METTL17, TMSB10,
EXOSC10, EDC4, IYD, SCTR, CHTOP, THOC6, PALM2AKAP2, CFLAR, TMEM127, ZNHIT6, RPL29, MAPKAP1, MRPS5, LIAS, TSEN54, GATAD2A, MRPL49, MYO9B, PAICS, LENG8, ATP6V1D, MRTO4, PISD, ARID2, CENPE,
ERCC2, CSDE1, SDHAF2, CCDC59, SHQ1, MMS19, DCTN4, GTF2I, USP39, LAMTOR2, WDR83OS, DSCR4, WAC, CA5A, NOL12, RARRES2, ATP6V1C1, AAK1, ARMC7, HSD3B7, SPAG9, RBM42, TOP2A, ZNF442, NOP9,
ATP5ME, MKRN1, PPIA, NDUFB7, SOD2, RSAD1, SAMD4B, KMT2B, HAPLN4, SUPT20H, ITGB7, HSF1, LSP1, SPTLC1, FCGR1BP, DENR, CBX1, PIK3R4, USP7, ATP5F1D, TPM4, EPOP, MRPS6, CPNE7, TNNT1,
EMC3, SPDYE1, WSCD2, CFD, MRPL28, SETDB1, CHP1, RNF115, SCAF1, ALG1L1P, C19orf53, DHX38, SET, UTP18, KRTAP10-9, ST20, EIF3L, BAIAP3, GNB1L, GPR17, LCMT1, KRTAP4-2, PNKP, GTF2H4

Screen: Cell-essential genes in HCC202
To identify gene hits at an FDR < 0.05, ORCS estimated FDRs for the CERES Avana dataset using customized gold-standard positive and negative sets of genes. The custom positive set included genes essential in at least 90% of cell lines in both the CERES Avana dataset (PMID:29083409) and the 10 lines included in Bertomeu et al. (PMID:29038160). The custom negative set included genes essential in zero cell lines from one of the two datasets and in <=10% of the other dataset.
Cells: HCC202 (Breast Cancer Cell Line)
Setup: Timecourse, 21 Days
Phenotype: cell proliferation
